Organism: Homo sapiens
Source: CM4AI KOLF21J CRISPRi Gene Perturbation Atlas, Harmonizome

Up-regulated genes (210):
ABCG4 ACKR2 ADH1A AKR1B10 ANGPTL8 AQP7 ARHGAP26 ASB15 ASPA ATOH1 ATOH8 ATP2B3 B3GALT1 BBC3 BCL2L15 BHMT2 C11orf52 C11orf97 C17orf113 C18orf63 C4orf17 CALHM1 CCDC169 CCDC27 CCDC83
CCN6 CCNO CD3D CD8B2 CDSN CEP131 CEP295NL CFAP47 CGB1 CHRDL2 CLCN1 CLMP COXFA4L3 CRISP1 CSAG1 CSN1S1 CTRC DAP3 DAPL1 DCT DCTN3 DIRAS3 DUOX2 DUSP29 EFCAB9
ENDOU EXOC3L4 FCGR3A FFAR1 FGF7 FGG GCSAM GDF9 GFRA3 GPD1 GPR6 GPT GRIA2 GRXCR2 H2BC3 HES7 HMGB4 HMGCLL1 IBA57 IL17B INPP5A INSRR KISS1 KLHL26 KLHL6
KRT16 LCN12 LGALS12 LIF LILRA4 LMOD2 LMOD3 LNP1 LOC124906010 LOC124909439 LPCAT1 LPIN1 LRRC4C LRRIQ4 LYSMD3 LYZ MAPK3 MB MDGA2 MEIG1 METTL21C MFAP5 MICOS13 MORC1 MOV10L1
MS4A3 MTA3 MYOM3 MZB1 NEK1 NEURL3 NEUROD1 NKX6-1 NLRP1 NLRP11 NLRP6 NPC1L1 NPIPA8 NPPB NUTM2D NUTM2F NXPE1 OAS1 OR2A1 OR2AG1 OR52A5 OR52E4 OR52E5 OR52H1 OR52I2
OTUD6A OVOL3 PASD1 PCDH8 PCDHB7 PCDHGA1 PCDHGB2 PHKA2 PIK3R5 PLA2G5 POU2AF1 PPIC PPIP5K1 PPP1R35 PPP1R3A PRPH PRR20G PRR29 PRR35 PRSS57 PSG8 PTCRA PTGDR2 PTH1R PTMS
QTRT2 RABEP1 RBBP8 RERGL RNF113B RNF151 RNF183 RUFY3 RUSF1 SBK3 SCGN SERPINF1 SETX SLC18A1 SLC46A3 SLC51B SLC6A17 SLC6A2 SLC9A3 SMIM23 SMLR1 SNTN SPACA5 SPINK14 SPMIP1
SPNS3 SRPK3 SSPN ST6GALNAC2 STAC3 STARD6 SUPT20HL2 SUPT7L SURF6 TBC1D10C TBC1D3B TBX20 TCF19 TGM2 TMEM119 TMEM208 TMEM41B TMPRSS3 TNFRSF6B TPSB2 TPSG1 TSPAN8 TTC9B TYR UBAP1
UCN WDR87 WNT3A WNT7B WT1 XYLT1 YARS1 ZIM3 ZNF624 ZNF728

Silenced gene: GABRQ
